# CPC002 HA1E 24H-anisomycin-10.0

Organism: Homo sapiens
Source: Enrichr library LINCS L1000 Chem Pert
Set type: genes differentially expressed after treatment with a drug or compound
Resource: https://clue.io/

Up-regulated or higher (152):
VAPB, SYK, KLHL35, KRT5, CPB2, BLTP1, TMEM63A, ABCA6, ATP6V0A2, H2BC4, LSM14A, ENPP1, CHAF1A, APOC1, GABRG2, CMAS, GMDS, DYRK1B, ATP2B1, DR1, CENPF, DDB1, CCDC59, TRAM2, ART3,
ACKR4, FAM174C, CEP104, GARRE1, MPP3, TBC1D1, OGFRL1, CEP76, FXYD3, RASA1, CSTF2T, KAT8, UBE2C, PGM5, AK2, NR4A1, HOPX, UCP3, HLA-DRA, SLC35A1, RBMS1, DYSF, TBC1D31, CHRM3, PCK2,
PKLR, NPM3, ANKRD17, GSTA3, CCND2, DNAAF2, MAP7D1, FAM149B1, EAPP, LMCD1, ODR4, NR1H2, HFE, ITGB5, HS2ST1, CERS4, NUDT21, HAB1, ABCA5, GUF1, AMDHD2, COBL, CDK13, C1orf54, PRPSAP2,
CFH, FOXC2, TAFAZZIN, WASHC4, PPP1CC, AOX1, ZWINT, HNF4G, CDC14B, KANSL2, ARL6IP4, WASHC3, ACSM1, NTRK2, NPM1, TAF4, GP9, HDAC6, IL16, NR3C1, ITM2B, CCDC30, KCNK1, COL1A1, TAF7,
UTP14A, KCNK5, OXSR1, ITCH, EI24, HDGFL3, CCL25, QKI, CA4, CYP4A11, E2F3, KLHDC8A, DYRK2, ITGB4, ZNF451, APOE, GINS3, TAF1A, ARHGAP28, TAF9B, C2CD3, COA1, RAB3GAP2, DDB2, FRY,
CD4, P4HTM, KDM4A, AURKA, GINS2, APOF, GALNS, DDX28, CD44, FZR1, MBNL1, NPRL3, NFIB, AP2S1, EGF, UBQLN2, APLNR, CASP6, RAD50, LCN2, DDAH2, KAZN, P4HA2, HOMER2, AP1S1,
PWP1, KRT34

Down-regulated or lower (213):
ABHD5, ACKR1, ACSL5, ADCY2, ADO, AIMP2, AJAP1, AKAP1, AKAP10, ALAS1, ALDH8A1, ALPL, AMOT, ANGEL1, ANPEP, AOPEP, AP3D1, AP3S2, APIP, AREG, ARHGAP33, ARHGAP35, ARHGEF16, ATP6V0A2, BABAM2,
BACE2, BBX, BCL7B, BCLAF1, BIRC2, BLCAP, BLOC1S1, BRD4, BUB1, C1orf159, C9, CACYBP, CALD1, CALHM2, CALM1, CALM3, CALR, CAPNS1, CAPRIN1, CASP2, CBFA2T2, CCDC92, CCL13, CCT8L2, CCZ1,
CD247, CD28, CD7, CDC14B, CDC25A, CDH4, CDKL3, CEACAM5, CENPC, CEP135, CEP97, CFAP410, CHIC2, CHKA, CHRDL1, CLEC7A, CLTA, CLTCL1, CNTNAP1, COL11A1, COL16A1, COL19A1, COL6A1, COPB2, CORO2B,
COX5A, COX7C, CPA2, CPA4, CRB1, CRY2, CRYBB1, CSGALNACT2, CSTF1, CTAGE11P, CUEDC1, CYP1A1, CYP2W1, DBR1, DCK, DDX3X, DENR, DEXI, DHRS2, DIO3, DNAJC22, DNMT3L, DNPH1, DOCK6, DOK4,
DRAM1, DRAP1, DTX3, DUSP26, DYNC2LI1, EEF1D, EID1, EIF1AX, EIF3M, EIF5A, ELP5, EMC8, EML3, EPCAM, EPHB6, EPN2, EPS8L1, EPS8L2, ERAL1, ERC2, ETV6, EVA1B, EZR, FAM135A, FAM222B,
FBP2, FGFR3, FIS1, FLAD1, FYN, GABBR2, GAPDH, GET1, GFPT1, GGA1, GNB5, GPATCH8, GPRASP1, GRID2, GRM1, GRN, GSDME, GSTZ1, GYPA, H2BC8, HBQ1, HBS1L, HFE, HHEX, HIF1A,
HLA-DQB2, HMOX2, HSD17B12, HTRA1, IDH3G, IKBKE, KCNJ5, KIT, KNG1, KPLCE, LYRM1, MACF1, MAPKAPK2, MELK, MNAT1, MRPL12, NAV2, NFIL3, NIT1, NOTCH1, NUP133, NUS1P3, PCNX4, PRB1, PRR5,
PSMC6, PSME1, RADX, RECK, RFX5, RITA1, RNH1, RNPS1, RRP8, SDHAF3, SHLD2, SLC2A6, SLC35F6, SLC5A6, SMARCA4, SNCA, SNHG20, ST3GAL5, STIMATE, STK10, SUGCT, TCAF1, THAP11, TOP2A, TOR4A,
TP53BP1, TRIM2, TSEN2, VCAN, ZDHHC6, ZNF148, ZNF783, ZNF79, ZNHIT2, ZNHIT3, ZNHIT6, ZSCAN12, ZYX
